olaparib_NCI-H2030
Homo sapiens, Harmonizome dataset Tahoe Therapeutics Tahoe 100M Perturbation Atlas

olaparib perturbation in NCI-H2030 cell line (Tahoe Therapeutics)

Set type: drug perturbation
Association: gene-drug perturbation associations by differential expression of gene following drug perturbation
Measurement: gene expression by RNA-seq

Increased expression (100):
- PM20D1 (peptidase M20 domain containing 1)
- TXNRD1 (thioredoxin reductase 1)
- GRAMD1B (GRAM domain containing 1B)
- FGB (fibrinogen beta chain)
- NPM1 (nucleophosmin 1)
- NAMPT (nicotinamide phosphoribosyltransferase)
- WDR43 (WD repeat domain 43)
- TPM3 (tropomyosin 3)
- YBX3 (Y-box binding protein 3)
- EEF1A1 (eukaryotic translation elongation factor 1 alpha 1)
- ASPH (aspartate beta-hydroxylase)
- TOP2A (DNA topoisomerase II alpha)
- BCLAF1 (BCL2 associated transcription factor 1)
- USP3 (ubiquitin specific peptidase 3)
- BIRC2 (baculoviral IAP repeat containing 2)
- HNRNPU (heterogeneous nuclear ribonucleoprotein U)
- CCNL1 (cyclin L1)
- RPS4Y1 (ribosomal protein S4 Y-linked 1)
- AHR (aryl hydrocarbon receptor)
- FGA (fibrinogen alpha chain)
- FAM168A (family with sequence similarity 168 member A)
- RAD21 (RAD21 cohesin complex component)
- HSP90AB1 (heat shock protein 90 alpha family class B member 1)
- RTN4 (reticulon 4)
- MKI67 (marker of proliferation Ki-67)
- MATR3 (matrin 3)
- KMT2E (lysine methyltransferase 2E (inactive))
- YWHAE (tyrosine 3-monooxygenase/tryptophan 5-monooxygenase activation protein epsilon)
- KDM3A (lysine demethylase 3A)
- ECT2 (epithelial cell transforming 2)
- NTN4 (netrin 4)
- SPTBN1 (spectrin beta, non-erythrocytic 1)
- YBX1 (Y-box binding protein 1)
- ZNF292 (zinc finger protein 292)
- UBR5 (ubiquitin protein ligase E3 component n-recognin 5)
- CYRIB (CYFIP related Rac1 interactor B)
- PRKDC (protein kinase, DNA-activated, catalytic subunit)
- PTP4A1 (protein tyrosine phosphatase 4A1)
- RBM8A (RNA binding motif protein 8A)
- TPD52 (tumor protein D52)
- SEMA3C (semaphorin 3C)
- PPP2R2A (protein phosphatase 2 regulatory subunit Balpha)
- FGG (fibrinogen gamma chain)
- IST1 (IST1 factor associated with ESCRT-III)
- CENPF (centromere protein F)
- HNRNPH3 (heterogeneous nuclear ribonucleoprotein H3)
- SLC7A11 (solute carrier family 7 member 11)
- DHX15 (DEAH-box helicase 15)
- ANKRD28 (ankyrin repeat domain 28)
- YME1L1 (YME1 like 1 ATPase)
- HDAC9 (histone deacetylase 9)
- PSMC6 (proteasome 26S subunit, ATPase 6)
- MIS18BP1 (MIS18 binding protein 1)
- JAK1 (Janus kinase 1)
- SEMA3A (semaphorin 3A)
- SYNCRIP (synaptotagmin binding cytoplasmic RNA interacting protein)
- WBP11 (WW domain binding protein 11)
- SCAF4 (SR-related CTD associated factor 4)
- EFNA5 (ephrin A5)
- FXR1 (FMR1 autosomal homolog 1)
- ADGRG6 (adhesion G protein-coupled receptor G6)
- VAPA (VAMP associated protein A)
- LUC7L3 (LUC7 like 3 pre-mRNA splicing factor)
- BIRC3 (baculoviral IAP repeat containing 3)
- RBM39 (RNA binding motif protein 39)
- IGF1R (insulin like growth factor 1 receptor)
- TPX2 (TPX2 microtubule nucleation factor)
- EEF1G (eukaryotic translation elongation factor 1 gamma)
- CHN1 (chimerin 1)
- RHEB (Ras homolog, mTORC1 binding)
- HIF1A (hypoxia inducible factor 1 subunit alpha)
- DHX9 (DExH-box helicase 9)
- ARL5B (ARF like GTPase 5B)
- PDE8A (phosphodiesterase 8A)
- UBAP2L (ubiquitin associated protein 2 like)
- NUP58 (nucleoporin 58)
- ENAH (ENAH actin regulator)
- RNF145 (ring finger protein 145)
- SYNE2 (spectrin repeat containing nuclear envelope protein 2)
- RPS7 (ribosomal protein S7)
- GNAI1 (G protein subunit alpha i1)
- NCEH1 (neutral cholesterol ester hydrolase 1)
- EIF3A (eukaryotic translation initiation factor 3 subunit A)
- HBS1L (HBS1 like translational GTPase)
- CTNNB1 (catenin beta 1)
- MARCHF6 (membrane associated ring-CH-type finger 6)
- TFG (trafficking from ER to golgi regulator)
- EIF3H (eukaryotic translation initiation factor 3 subunit H)
- PSMD14 (proteasome 26S subunit, non-ATPase 14)
- XRCC6 (X-ray repair cross complementing 6)
- DYRK1A (dual specificity tyrosine phosphorylation regulated kinase 1A)
- ANLN (anillin, actin binding protein)
- KIF23 (kinesin family member 23)
- SP3 (Sp3 transcription factor)
- ADAM9 (ADAM metallopeptidase domain 9)
- CAPZA2 (capping actin protein of muscle Z-line subunit alpha 2)
- POU2F1 (POU class 2 homeobox 1)
- RPL4 (ribosomal protein L4)
- CALM2 (calmodulin 2)
- RRM2 (ribonucleotide reductase regulatory subunit M2)

Decreased expression (100):
MT2A, GAPDH, TMSB10, FTH1, FTL, ROBO2, VIM, ACTG1, IGFBP3, IGF2, PITPNC1, DOCK4, IER3, ERO1A, CMIP, S100A6, THSD4, RPLP1, SAMD4A, TM4SF1, RPL23, EIF1, FLNB, CXCL8, P4HB,
NFAT5, EGFR, POTEF, EGR1, STC1, SHANK2, ZSWIM6, PFN1, ARIH1, PYGL, HLA-B, RPL35A, GPRC5A, FMNL2, FNDC3B, PKM, RAB7A, AGAP1, PLOD2, MORF4L2, ARHGAP26, DOCK5, PHLDB2, HSPA5, S100A10,
ACTN1, RPL19, FLNA, HMGA1, CALM1, GBE1, SLC38A1, RPS21, S100A11, ATP5F1E, COXFA4L3, RPS19, BIRC6, VPS13B, PHLDA1, MYO1E, LDHA, COPA, TANC2, SVIL, PDIA3, NDRG1, LOC112694756, HLA-A, TIMP1,
KCNMA1, USP34, RPL36, SERPINE2, EPAS1, PTPRJ, RPS8, HSP90B1, RPS23, SPDYA, ATXN1, TRIO, MCL1, SIPA1L1, RPL31, DHRSX, LGALS1, CD44, TPT1, LAMA5, EXOC6B, POLR2A, IL6, ARF4, NUMB
